Screen: Cell-essential genes in JHOC-5 (part 1 of 2)
Species: Homo sapiens
Database: BioGRID ORCS
Description: KO of hit genes results in decreased growth of the ovarian clear cell carcinoma JHOC-5 cell line
Cells: JHOC-5 (Ovary Adenocarcinoma Cell Line)
Setup: Timecourse, 21 Days
Phenotype: cell proliferation
Library: Toronto Knockout version 3 (TKOv3) (CRISPRn, knockout, Cas9)
Format: Pool, negative selection
Genes scored: 18051
Analysis: MAGeCK-MLE
Hit criterion: Score.1 (Beta Score) <= -0.6 AND Score.2 (p-Value) <= 0.05
Study: Kawabata A (2022), PMID 35723366

Hits (7393):
BUB3, ZNF595, PSMB7, TXN, POLR1B, RPS2, RPL12, RPL37A, DDX46, POLD3, RPL10A, SNRNP200, THOC3, SNRPE, ELOB, GPSM2, NOP58, TRAIP, PTPN23, RPL18A, ATP6V1D, NAA20, RANGAP1, RPS18, GTF2A2,
MOCS3, ISCA1, TUBB, MTOR, RPL34, ISG20L2, COA3, RNASEH2A, ATXN7L3B, ZCCHC9, POLR2H, PRPF38B, DOLK, MRPS16, MED7, PES1, ZNF487, GRB2, HSPA5, GTF3C5, CCDC86, RPL27, RBM25, AARSD1, TFAM,
SSRP1, AP2S1, EIF5B, TMEM167A, CNOT3, SKP1, RRM1, PTPA, DHX15, HSPA9, SREK1IP1, PSMA3, PRPF8, ELP5, LONP1, GPS1, UFSP2, TMCO6, CALM2, ADSL, CIAO2B, ATP6V1A, ATP5PO, SSU72, RPL7,
THOC7, NDC1, RPL13, WDR74, SRP19, CDK1, TSR1, CDIPT, DHPS, POP7, CDC123, GCSH, LSM7, APOL4, SBDS, UBL5, HUS1, SDE2, TUBGCP4, NDUFA13, PWP2, DHX8, PPA1, INTS15, PSMA7,
ANAPC4, ELP4, SMU1, DPH3, CEBPZ, SNRPD2, HAPSTR1, SUPT16H, COQ2, CCNH, CHMP5, LIAS, ZNF207, JMJD6, THOC2, EWSR1, EXOSC2, URB1, SUGT1, TBCA, EGFR, RAN, RNMT, DDX55, EXOSC5,
MED11, EXOSC8, RPS11, ALDOA, STRAP, RFC3, XPO1, NDC80, NUDT21, NDUFB10, DDX24, HSPA14, WBP11, PPP4C, CSNK2B, RPLP0, SDHB, HNRNPK, PSMB4, PKMYT1, RBM17, SF3B1, CHORDC1, HMGCR, RPS5,
CNOT2, DNAJA3, NUTF2, PTPMT1, TPT1, PCNA, ILK, LARS2, PPP6C, DDX41, RPS9, NEDD1, DKC1, VARS1, SUPT6H, BOP1, NVL, RPS13, DNAJC17, APEX2, ALG2, NAA38, EIF2S1, VMP1, PPP1R12A,
WEE1, RPL23, DDX51, EIF3G, CCAR1, ZBTB11, POLG2, RPA2, TWNK, COPB2, RPL14, CLNS1A, CKAP5, POLR3H, RCL1, PRIM1, LSM2, RPL36, BUB1B, POLR3A, CYC1, SAP18, RPL13A, SCD, CDK9,
TCP1, SART3, COX5A, GNL3, MRPL41, ZNF638, RRN3, CFAP298, SPC25, RABGGTB, CENPI, NUP155, DNAJC9, YRDC, CFDP1, FBL, ETF1, PSMD6, TAF7, SCAP, RRS1, INTS11, RTCB, ENO1, RPL27A,
TAF5, VARS2, SEC63, POLR2F, RPL18, JUNB, DDOST, CCNK, ZNHIT3, TSG101, SUDS3, FBXO5, UPK3BL1, RPE, SNU13, NAA10, RUVBL1, RAB5C, CDC7, DBR1, UBE2G2, EEF1A1, SRSF2, TIMM10, PRPF38A,
UGP2, EIF3J, UTP20, CTR9, TADA2A, SDHA, SYS1, GTPBP8, TSEN54, XAB2, OGT, PIAS4, COX7C, COX15, SRSF3, MYC, ELP1, TKT, HNRNPU, PRPF40A, POLR2L, RPL11, CPSF4, IPO11, C1orf116,
ERAL1, FARSB, HAUS8, CTU2, TIMM29, PFAS, LRR1, GET1, EXOSC3, SNW1, GTF3C1, MIS18BP1, EIF4A3, GPN2, WDR5, TIMM13, SNRPA1, ZNF580, UBA1, VPS28, GTF2F2, MASTL, NUP85, ATP5F1B, GPN3,
GPX4, RFT1, KIF11, RPP25L, PSMA4, RAD51D, CS, MTPAP, COPS5, PLK1, MVD, SF3B3, LSM6, PCBP1, SF3A2, WDR77, SF3B4, MPHOSPH8, SLC35B1, CENPF, COA6, HEMK2, ARL14EP, PPHLN1, CDAN1,
MTG2, DCTN5, WDR43, SRP14, TSACC, SPOUT1, DUT, NOC2L, UTP15, GLRX5, PSMD3, RRM2, NUFIP1, MRRF, SETD2, PGK1, PABPN1, SNAPC3, ZRSR2, USPL1, NDUFS1, PET117, RPL35, PRPF4, RPLP2,
SMC3, TIPRL, DDX49, DEXI, EIF3F, TRAPPC11, ACTR2, PSMG3, POLR1D, PSMC6, MCM3AP, HS6ST1, INTS5, SOX18, DHX33, FAU, PDCD2, SRFBP1, EMC1, PRUNE1, DHX37, LIMS1, NOL6, CENPP, DIAPH3,
RAD21, SPDL1, GUK1, RACGAP1, COPG1, IMP3, TICRR, DNTTIP2, CTCF, QRSL1, MAK16, NKTR, DYNC1I2, ANAPC15, MRPL11, POLR1G, TRAPPC1, LAGE3, ROMO1, NCF1, NDUFB11, CARS2, DAD1, CSTF3, DTL,
CHERP, DPF2, UTP4, NDUFB6, MAD2L1BP, CDT1, PLA2G12A, STK35, TEDC1, RPF1, WDR1, TACC3, ALG1, XRN1, PXN, POLR2G, ACTL6A, DDX5, POLR1A, LUC7L3, CDC20, RPL31, PSMB2, COPS4, MBTD1,
GALE, MRPL57, HEATR1, CUL3, PRDX2, SRSF1, CNOT9, DMAP1, C9orf85, DDX31, NCAPG, GRPEL1, CLASRP, COQ3, SCO2, TBC1D4, CYB561, MTHFD1, TAF13, RPS23, MRPL40, FEN1, UQCRH, MAD2L2, CTDNEP1,
MARS2, POLE3, PSMA2, GMPS, PCMT1, POLE, UBE2O, PSMD9, RAC1, NDOR1, CPOX, SPRYD3, MIS12, POLR2E, OTUD5, CTPS1, NUP188, IMPDH2, PPOX, NCAPH2, NAA25, NDUFAF3, URM1, DOT1L, PNPT1,
RNASEH2C, UBE2Z, RRP1, DDX59, RNGTT, ECD, RPS16, TBCB, ACD, MRPS14, HYPK, CCT2, WDR4, TCOF1, RPL4, MRPL22, GNL3L, CENPN, EFL1, TBP, NELFA, PSMA1, NSMCE3, VHL, PSMD14,
PTBP1, UBE2S, NHP2, BCS1L, HUWE1, METTL1, NOL8, UTP6, POLE2, EMC6, CCT4, RPS3, UROS, MED17, CDC37, NLE1, NUP50, CHAF1A, RFXANK, NUP58, IARS1, CHCHD4, MRPL15, POLR1C, CMPK1,
MED12, POLRMT, NAT10, HDAC7, RMP64, TSR2, PPIL4, RBBP6, FKBP2, PSMC3, ECT2, CHAF1B, CENPH, SMG1, PPP2R2A, EEF2, MCTS1, PDAP1, RPP21, PPP1R8, PAK1IP1, PSMD4, C1QBP, MCM4, ZC3H6,
DDX21, ABCE1, ELL, BPTF, CCNA2, USP37, NDUFB4, ICE2, THOC6, DHX9, ZNF407, ESPN, MED25, RPS14, TMX2, MRPS6, COMMD3, PAICS, SETDB2, MED10, STAG2, SS18L2, SMC2, GTF2H3, ACTR6,
LSM12, NDUFC1, NARS1, SAP30BP, INTS4, PAXIP1, GABPA, ILF2, RWDD1, UBE2A, CCNL1, NEK2, RABGGTA, TMED2, TRPM7, VMA22, METTL16, TRMT112, ARCN1, YKT6, CDCA8, IPO7, EIF5A, RIOK2, ORC6,
TAF1C, CCT6A, FTSJ3, HOOK2, SEM1, LAS1L, MEN1, C19orf53, NDUFS2, SMC5, MATR3, GATB, TIMM50, ZBTB35, HCN2, H2BC18, COQ6, WDR82, XRCC1, PSMD1, ARHGAP42, DRD5, KPNB1, NCKAP1, COQ4,
HCFC1R1, CCNB1, MRPS34, RBM22, EIF4A1, PRR23E, MRPL37, CHMP6, COPS2, ATP6V1F, DPH5, EIF3D, RAD51B, MTREX, ITPK1, KIF18A, LSM5, U2SURP, RPP30, CCT3, PSMB1, TAMALIN, OTUD4, TEFM, LAMP1,
RNF168, HTATSF1, GON7, ODR4, LETM1, HSPA8, CPSF2, LONRF1, RAD54L, YARS1, KRR1, MEPCE, AFG3L2, GTPBP4, HSPB9, ZDHHC12, RPS29, LYRM4, RPL8, SQSTM1, NGRN, CHD1, TUBGCP3, ABCD1, SEPHS1,
PEX13, MST1, RPL3, RPIA, CPSF1, YEATS4, MRPL45, PDSS1, MSANTD3, WDR75, CSTF1, DCLRE1B, NUDC, RHOF, HINFP, PDCD7, NOP2, EXOSC7, SMC1A, CDK4, PRELID1, AAMP, GAR1, CLTC, MRPS24,
EIF3A, PSMD13, CDC45, RTEL1, SKIC8, MARS1, HAUS3, PMVK, AASDHPPT, PMPCA, MED18, RPL38, POLR1H, RACK1, SYT11, AKIRIN2, PRP4K, KTI12, RIOK1, SDAD1, RTF1, UPF3A, SRSF11, MED24, ASB16,
TAF11, PPIE, RIC1, CENPX, MZT1, DICER1, DCAF13, UBR5, KCNJ14, CARS1, GINS2, CENPW, PGM3, PGD, NGDN, PEX12, MFAP1, VPS29, CHEK1, XRCC6, GTF2E2, CHTF8, SLC35C1, UPK3B, TBCD,
MCM10, RAVER2, MCMBP, PSMG4, BANF1, KNTC1, COX5B, ZNF217, TBCC, HSCB, DHODH, MOGS, PIH1D1, NOC4L, TIMM22, CACTIN, ZFP36L1, MAT2A, HNF1B, PDCD11, ZBTB45, TEKT4, TAF2, RPL19, GNB1L,
XTBD1, SPATA31J1, C1orf52, POP5, MRPS18C, PTRH2, DPH1, SMPD3, NUP210L, DIS3, CCNC, SAFB, PPP2R1A, ANKRD49, CENATAC, CAPN10, LCMT1, MTO1, NXF1, TNPO1, MTRF1L, PARS2, UTP23, RPL5, MDM2,
EIF3B, PPP1R2, RMND5A, ZFR, TRAPPC8, PEX10, DNA2, CENPO, MKRN2OS, TRRAP, ANKLE2, PRPF3, ARHGAP29, PRPF19, MC1R, PPAT, ATP2A2, MPC1, MON2, WARS1, ATP5F1D, BRD2, NDUFA11, TEX10, MRPL28,
NOB1, RAD17, MED14, ATIC, CWC22, RPL7A, WDR83, PTCD3, FCGR1A, TAF4, POLR2C, TRIAP1, AHCY, GINS3, SDHD, PLK4, NUDT16L1, BASP1, DNLZ, RAD1, NDUFS7, ANAPC1, CAND2, CREB1, FGF19,
ACTR1A, ARC, SNRNP27, MAU2, NFS1, GOLGA1, PFN1, NUP160, MCM2, TYMS, HASPIN, LIN28B, TOP3A, NAA30, EXOSC4, ARID4B, NCBP1, NUCLEOLIN, KMT5A, MIPEP, PRMT5, UBE2C, LTO1, MRPS30, PAFAH1B1,
RPAP1, ARIH1, OIP5, CAMK2B, BUD31, PARD6A, BRCA2, CCND1, CR2, PFDN2, CUL2, EPC2, COPB1, ARF1, RAB43, NOP16, RNF4, SKA2, KLF16, TINF2, POLR2I, PAF1, FDX1, SRRM1, DDX10,
PCID2, NCBP2, ARPC3, EIF2S2, HNMT, PSMA6, SLC49A3, OXSM, GEMIN7, STIL, PCYT2, TOB1, SAE1, PLRG1, TMEM258, MRPL33, CTDSP2, COPE, SLC7A6OS, RINT1, COL9A3, COPS8, GFER, TPSG1, TAF1D,
DHX30, LIPT2, HMBS, PEX19, PSTK, TDP2, MCM3, WDR33, RMP24, PDE12, SNAPC4, TSFM, SLC52A2, LPIN3, FBXW7, LLPH, GLRX3, EARS2, CENPT, NUF2, LMO4, ACAD9, KATNA1, CAPS2, PRELID3B,
NDUFV2, RFC2, YY1, BAZ1B, AQR, NDUFB2, METAP1, MPI, TRAPPC4, NDUFAF4, PRRC2A, MRPL51, MRPS18B, OSGEP, RAMAC, CFAP20, RPL30, POLR1F, CXXC1, OLFML3, PLAC9, FNTB, DNHD1, MIMS1, RPP40,
PSMG1, SARS1, THG1L, CHUK, TADA1, SCFD1, GPR61, ABT1, SRP72, TTC1, PIP5K1A, TAF10, MMS22L, GOLGA7, CDK6, MYBBP1A, GARS1, MCM6, SLU7, AEBP1, CRYZL1, GEMIN8, BRF1, TFB2M, MED21,
MRPL4, UMPS, METAP2, MRPL39, ANKMY1, DNAJB5, ENTREP1, ZSWIM8, SMARCB1, NKAPD1, PMPCB, NASP, SLC31A1, MTIF2, LSG1, IMP4, DBF4, PICALM, MPHOSPH10, U2AF2, TMEM208, SARNP, NFKBIE, GPN1, ABCA2,
MRPL10, MRGPRD, H2AC6, DPAGT1, PARP1, CIAO1, OXA1L, MED6, CENPK, MYO7B, ABL1, NAA50, SNAPC2, ITPA, OR1D2, AFAP1L1, TIMMDC1, LTB4R2, CDK7, IGSF3, LSM10, WDR46, SF3A3, EIF5AL1, BRAP,
RHOQ, UBA3, GLE1, SNUPN, MPLKIP, WDR36, RPSA, RC3H1, ANTXRL, AURKB, CDK10, VPS37A, ACTR10, UBA52, EIF1AX, HGS, TUBE1, SMC4, UBE2D3, HOGA1, NME6, DRAM1, ZIK1, LEMD2, MPDU1,
U2AF1, NSUN4, DDX52, SS18L1, ATMIN, RNASE1, LARS1, TARDBP, MPIG6B, PPM1H, ADAMTS14, ORAI1, AAR2, SLC35A2, PPA2, MRPS2, VHLL, L3MBTL2, EIF4E, ACSF2, GPR149, FARS2, NOTUM, KIF22, FLOT1,
INA, CDC23, C6orf120, GFPT1, MRPL44, RHOC, IPMK, MAD2L1, MIB1, ZNF276, PRMT1, NSF, MSRB1, DHFR, EIF3E, NUDT19, SUGP1, KRTCAP2, HOXD3, ACR, CDC6, ELMO2, NAA40, WDR24, CFAP97D1,
CDC73, FKBP6, VAT1, INO80, C1QB, PHPT1, TPI1, GAPDH, OPA1, TDG, PALB2, DLST, SENP7, CLASP1, INTS6, MED26, TTK, NOP9, UFL1, ARL2, TTC27, RPUSD3, UGCG, IER2, POLR1E,
PPP1CB, WARS2, TRAPPC2L, CDC27, C12orf57, PGF, MRPL53, CBX8, PEX5, GET4, ARMC5, DYNLRB1, CUL1, GAK, COPS6, LIPT1, PYROXD1, ACSL4, SPRING1, KCNJ4, MRPL48, IPO13, URB2, ATP5F1A, AURKAIP1,
ELP2, UQCRC1, KAT7, POM121L2, DPH6, NFE2L3, MIDN, ZNF574, RARS2, NDUFAF6, TFDP1, DAXX, HAUS6, KPNA2, SNRPD1, C9orf78, MROH6, FUT6, AIFM1, FBLIM1, NUBP1, GMPPB, NDUFB9, YJU2B, ELL2,
SLC2A1, ATP5MC2, EIF2B1, BPIFB3, FCF1, TAFAZZIN, ACTR3, CCNF, PREB, GALNT12, ANAPC2, DHDDS, GPKOW, NDUFA10, MRPS31, KLC3, HEATR6, PSMD12, CENPC, INTS9, ATP6V0B, EMC7, MED31, ZNF622, PSMD7,
ILF3, SLC6A17, KIF2C, CAD, TMEM129, PSMA5, UTP3, FDX2, CENPM, SMNDC1, NOP14, PUF60, EEF1G, CCNO, SERGEF, STAMBP, CCNB2, MRPL34, UBE2M, GRK6, PF4, YBEY, MANF, MSTO1, UTP25,
OSTC, IDH3A, PSMD11, SAMD14, COX17, CCDC184, LSP1, RPL28, LIG4, ESPL1, TRUB2, CCN1, SSNA1, FBXW10B, HEATR3, DDIT4, FANCL, POLR3C, SEC61B, GINM1, PDZD11, NSD2, SUPT4H1, WDR3, INAVA,
CLPTM1L, OXCT2, GALNT2, NSRP1, CNGA3, TRAPPC3, ANKRD35, DND1, NT5C3B, TEX55, ATP6V1H, HLA+AC0-E, SLC35A4, TEPSIN, NDUFB8, USP5, DARS2, CCDC47, DONSON, ZNF250, DNM1L, ZNF593, MIS18A, PABIR1, HAUS1,
CRYBG2, CALML6, C8orf33, AATF, UFC1, NIP7, TRAFD1, ELMOD3, RRP9, PDK2, CDK11A, XRCC3, PAIP1, RFC4, SLC19A1, VAV1, MEAK7, ZC3H8, RAB13, ABCD4, NCAPD2, ACTG1, ABCC6, TCERG1, ACSL3,
MDM4, CDHR2, ZMYM4, MRPL17, LENG9, SKP2, LIMA1, TK1, AHCYL1, CDPF1, HMOX2, MAML1, EGLN1, PELO, MRPS11, NDUFA2, SAMM50, POMP, COG5, PTK2, FXN, LSM3, MAD1L1, INTS12, PRKCI,
TRIM45, BRD7, SNIP1, MAP3K7, MBTPS1, NOX5, CTNNA1, ANKRD13B, MED30, NUP214, RTTN, FLVCR2, PET100, ZC3H15, CCDC59, QRFP, GFM1, BUD23, HSD17B4, MED15, THAP1, SETD1B, LCN1, VPS9D1, LYPD4,
SELENBP1, TADA2B, RPL10, TCF19, RBM48, CSNK1D, SLC9B2, CPNE7, MPP3, VPS35, CCNT2, RBFA, AFG2B, PAGR1, INTS2, NUMA1, NOL10, FBXO15, CFAP43, SGO2, TEAD2, CDKN2AIP, DDX56, MYL6, DNAJC24,
COPS3, FNDC9, RPS19BP1, WDHD1, PIGS, RPN1, OGA, ASPG, IST1, RPS6KL1, TRPC4AP, GNL2, PARVB, CARM1, NR1I3, LIG3, XRN2, APH1B, CENPL, ECM2, DALRD3, PCBD1, KCNC1, PRPF31, ABCF1,
DPH7, HAUS4, WAC, SNRNP40, RPL35A, TOR3A, SMPD4, FAF2, GCC2, HIRA, PLG, SLC39A1, COA7, PTER, SRSF10, CPSF4L, MPZL2, USF2, RPRD2, PYGM, SCYL3, SKA3, TTC4, SMG5, SPSB1,
GYS1, HYDIN, ISLR, XPO6, GPAT2, RNF139, BARD1, RBM39, TERT, PRSS27, POLR2D, SLC39A9, ATP5F1C, XRCC2, MRPL12, EID2B, TSPAN2, SPOCD1, CATSPERZ, RAD51, DRC11, NDUFS5, MRPL47, ERCC2, ZNHIT2,
MOB3C, CHTF18, DAZAP1, ARHGDIA, TMED10, NUS1, EIF1, ZPBP2, SHCBP1L, SCAF11, TRIM38, PSD3, INKA2, PDGFA, SLC3A2, NAE1, MVK, TIPIN, SRBD1, PRR15, GTF3C2, GPANK1, ENY2, NAPA, DDX18,
MAGOH, S1PR4, APOBEC3C, TFPI, PIGH, SLC9A2, TTYH1, SOCS3, ISG20, CHMP2A, DNAJB6, POLR2B, ATF1, NOLC1, WDR70, RPS8, CDKN3, GAD1, CC2D2A, MDC1, RUVBL2, SACM1L, ZC3H10, PEF1, PHF12,
TELO2, PDPK1, TRIM11, HROB, HNRNPA2B1, DNAJB1, TONSL, MLX, IPO5, A4GALT, CEND1, HNRNPL, PLA2R1, AHSA2P, RPP14, RNF8, SIRT5, RCC1L, RBMS2, MMP17, VAMP8, NDUFAF1, TOP2A, LRRC41, TTF2,
TRIM47, DUSP14, FAM168A, DLGAP5, TRIM28, EIF3M, CCDC127, SOD1, ZC3H4, ACIN1, PKD1L1, TPR, ATP6V1C1, D2HGDH, LDB1, MRGPRE, ATF4, SAMD15, ALG13, SLC39A7, NCAPG2, TMA16, PM20D1, SETX, HARS1,
SIN3A, MORN4, GSPT1, ACTR8, PRICKLE4, SKA1, ANKRD2, NSUN2, GTF3C3, ZDHHC7, NHLRC2, PYGL, RABGAP1, HNRNPH1, ENSA, MAP3K19, CRX, NUDCD2, RAD51C, COX19, WDR18, CCDC112, SCGB2A2, VPS72, FGF13,
NUP37, RPS19, CTU1, PDSS2, ATP6V0A1, NRDE2, DBP, FEM1C, BYSL, NOL12, ERH, PFKFB4, BCL2L11, CTNNBIP1, TPPP, ADSS1, MTBP, DCTN2, MAPKBP1, ZFAT, REXO1, DARS1, KIF18B, PGLS, UBTF,
GTF2H4, KDELR3, RPUSD4, CCT8, ATF3, SPMIP7, MBTPS2, RHNO1, CSE1L, WAPL, SELENOW, PI4KA, PSMC4, EXOC4, ERICH6, PSMC1, IFRD2, RAB1A, U2AF1L4, LINC01588, TMEM127, FAM178B, MTF1, VSTM4, DBF4B,
CCDC51, SETMAR, ZNF77, FLNC, VPS52, ZNHIT6, ARL6IP1, NUPR2, VPS36, BTBD18, TSEN15, MGA, BRCA1, MAPT, PRLH, BCAS4, AGPAT2, TRMT61A, PPP1R11, ZNF101, CPAP, PCDH12, MECR, PPP1R35, CHCHD3,
CIAO3, SLC38A2, OSBP, PCDHGA5, ARHGAP8, HDHD5, OR5AN1, DUSP12, TAT, DR1, SEC62, ABCB9, RHOG, ADSS2, COMMD2, SLC25A28, DCTD, SLC25A48, ASB6, MRPL1, PPM1D, POLA2, GNGT2, EIF4B, G6PC3,
ATP5PD, TIMCC, GID8, GOLGA5, TULP1, DDX28, DHX36, NRDC, TMCO4, ERCC6L, DNAAF10, KRT6A, SURF4, HAPLN3, ZNF335, KCNA1, IL2RB, RNPS1, SEH1L, TUSC2, SLC35B2, MON1A, RMND1, FPGS, ZFP41,
IPPK, TULP4, TMEM102, ELAC2, DNAJB7, ELAPOR1, FAIM2, FBXW11, TERF2, NDUFA1, BAK1, FKBPL, IRAG1, FANCD2, PITPNM3, ZNF839, KCTD10, EXOC3L2, PTPRF, RSL1D1, SLC25A17, HEXIM1, PTRH1, ADAMTSL4+AC0-AS1, EXOC3L4,
COG6, TRMT6, P4HB, CSF2RB, TAGLN3, MRPS7, ALYREF, PIK3C3, ATP5PB, MYPOP, PGGT1B, MAP3K9, NAA15, STAT1, MYLK2, CDC26, PPME1, VPS53, STX5, TAF1B, IFT22, TXN2, PIWIL3, BRI3BP, CSNK1A1,
DES, RPS3A, ETNK2, XRCC5, PAXBP1, KLHL41, MFN2, EXO5, PNRC2, SRPRB, MRPL24, PIDD1, TIMM44, METTL21A, MTRR, RBBP5, DMAC2, TRA2B, ANKRD29, CYTH3, B3GALT4, ARFRP1, TRMT5, GET3, PRKAB2,
E2F6, CACNG3, KARS1, FASTKD4, DRAP1, MIR1915HG, CSRNP2, LRRC3C, MRPL19, DIPK1A, TERB1, SMG6, SUZ12, CD207, ZNF76, ARGFX, DNTTIP1, NCOA4, CRYBA1, LRRC8E, C3orf38, DMRTC2, EPSTI1, UNK, ZNF256,
STK11, ASH2L, OGDH, PSMD2, PPIF, SOD2, TTF1, TTL, SF3B5, DTYMK, GGA3, WASL, ZNF232, GYG1, VPS4B, SDHC, MORC2, PDRG1, CD44, TTC5, ACO2, RBM15B, UBR7, UROD, TMPPE,
NSMF, PEPD, PEX7, TMEM134, ZBTB17, DAGLB, MED28, PRDM7, ALAD, PPP2R5C, ATP6V0C, EDN3, GTF2A1, SLC23A1, ATP5MC3, PFKM, SLTM, ARGLU1, SCRT1, SCAMP4, GDI2, FARSA, ATG12, ZCRB1, ATP5ME,
HJURP, SPTLC1, MCRS1, EXOC3-AS1, MED22, PEX39, ANGPTL3, TOGARAM1, B3GNT2, KBTBD11, KLB, TAF15, RAB14, RRP15, NAA35, WHRN, NIFK, CEP192, NAIP, RPS25, OR5M8, PNN, CYP21A2, IL3, C1orf122,
ASAP3, EZH1, DNAAF4, DNAI2, EOGT, CAPN1, RAD9A, YTHDC1, NOVA2, RAMP1, BHLHA15, SEC61A1, TROAP, BTAF1, CHD8, TUBGCP2, KSR2, PARN, SEPSECS, UBE3D, EMC3, POT1, INTS8, ADARB2, DNAAF5,
BPIFB1, TUBGCP5, ANXA9, RNF38, C2orf80, TOMM70, ZNF804B, CDK2AP1, CEPT1, RPA1, NOL7, LMNB1, RBBP8NL, KRTAP10+AC0-2, CACNG6, ZNF205, SRSF5, WSB2, RBM10, ALG14, TXNDC12, KANSL2, PUM3, C1D, B3GNT3,
XRCC4, VPS4A, SMG7, ZBTB48, PFDN5, PWP1, HDAC3, GBP1, HSF1, ATP6V1G1, OR2AJ1, PCNP, MAJIN, TEKTL1, HNRNPA3, DNAJC8, NRK, ATG9A, NUP133, BRF2, IDI1, MAPK1IP1L, NUP54, NTN5, AARS1,
SYNRG, NUP93, ATP1A3, PLEKHM1, KIN, BEX5, PMF1, NOA1, C11orf87, HIKESHI, SHLD1, GALR3, RAB1B, BIN2, USE1, APOL2, AARD, AFG2A, TBC1D22A, ADAM11, USP39, RTF2, UPF2, ALS2, NIT1,
COIL, SLC7A5, BMPR1A, TXLNG, TSEN2, SIGLEC6, MAEA, CPT2, BNIPL, MRPL49, RBX1, CAVIN1, CLSTN1, ECEL1, PARL, RNF40, YAE1, DNAJC6, DNAH17, ANXA2, PABPC1L, CMAS, RADX, SRP9, POLQ,
SOX15, SEPTIN4, MROH7, MTFR1L, CCS, MIGA2, TNNT2, CFAP45, RANBP3, TAF6, PTCRA, GATC, LTBR, TMEM179, SAMD10, MAB21L3, ACTR1B, PJA1, FASLG, ACP4, SLC25A1, DDX47, TPPP2, SRSF7, TBKBP1,
TERF1, TP53INP2, CEBPA, DOK1, DDX3X, PAN2, ARFGAP3, STX17, PAAF1, SLAMF1, MRPL38, IGFBP2, LFNG, C19orf33, PDE4DIP, PPIL2, BSDC1, TMEM230, FECH, LCN8, KRABD3, CORO1C, DTX2, TOP1, KRTAP10+AC0-8,
UGT3A2, ZNHIT1, MAST2, SPAG7, DEPDC1, ADORA3, NSMCE1, CBX7, GUSB, HNRNPR, VPS13D, ARHGEF17, LRRC27, PLEKHA5, PCNX3, RASAL2, PPARD, GPX7, RRAS, ANAPC11, NPL, EEFSEC, PDCD2L, GPI, MNAT1,
NOP56, MUS81, ZP3, PALM, SPATC1L, PAK2, INSIG2, EHMT2, ZBTB7A, POLR3B, NPRL2, RNASEH1, DEFB130A, MED27, PHB2, IL17RA, AGBL4, DCDC2B, PARD6B, ARHGEF33, DMRTB1, TNFRSF9, HIGD2A, MSH6, DNAJB12,
SLC25A3, KCNH1, ZFAND3, ZNF394, KLHL12, KDSR, LAMC2, DNM1, OTUD3, IRGQ, ITFG1, TSBP1, F11, CDHR5, TRMT10C, SSTR3, IGF2BP1, SEPHS2, SMYD2, AP3B1, PEBP1, OLIG3, FHIP1A, CTSZ, ESRRA,
CDH2, SDR39U1, ERCC6L2, WDR55, IL17C, PSMD10, DPYSL3, PIGM, PRODH, EAF2, MTDH, AP1S3, MRPL13, YY1AP1, SECTM1, PRKAG3, SLC47A1, LRWD1, HOXD13, NACA, TPH2, SPINDOC, C5AR2, GMDS, CCAR2,
MARK2, UBR4, C4orf17, TXNRD1, AGO4, ARHGAP27, COX18, RRBP1, IER3, DIP2B, TGFBRAP1, SSR2, CDK12, RAD50, MYCBP, KISS1R, SLC22A31, ZNF513, DRG1, ATP5IF1, NOS2, HMGXB4, FASTKD2, OXLD1, TRIM7,
PDCL, ZBTB2, BCAM, THOC1, NR2F6, ATG101, METTL25B, NOCT, PCDHGA6, HSPA12B, APLP2, FGF22, VPS16, KDM5C, CBL, NQO2, RLN1, EMSY, DDB1, CIP2A, ZNF517, GBF1, CYP27B1, TIMELESS, HEYL,
QARS1, LIME1, FASTK, HBEGF, GEMIN5, INO80B, MRPL3, ESCO2, ITGA3, TARS1, FOLR2, POU2F1, PSMB5, BCL2L12, VEGFB, GUF1, BCAT1, DGAT1, MAX, TAF5L, TSPO2, ENTR1, GPR162, TLNRD1, ERLN,
C8orf82, TPX2, UCHL1, COL11A2, VMA21, MZT2B, HSD17B10, VPS45, HMGB2, CHRNA6, ROGDI, TIGIT, NCS1, RPF2, CTNNBL1, LMNTD2, FILIP1L, ABCA7, RAB18, ARF4, ALG8, ZZZ3, DMRTA2, HTR2C, SRARP,
TMEM69, GZMM, ATP6V0D1, PIGO, TRIM16, DPPA2, FAM184B, MRPS12, TSPAN17, DPPA3, SMARCD2, DNM3, TTLL3, PRCC, NOL9, GTF2F1, HSD17B8, CHRAC1, DPM2, DLG3, SPATA3, TNK2, IGF2BP3, WDR76, CP,
NUP205, ZNF213, NELFCD, LRIG3, ZSCAN16, NDUFS8, S100Z, FOXS1, TLCD1, VPS39, VOPP1, EME2, NUP98, FBXW8, CASQ1, NFYC, NTPCR, DERL1, DPY30, RAB12, RAD23B, RBM33, PLD4, KRTAP4+AC0-3, DYNC1H1,
LTBP2, CDC5L, PLEKHG6, ARHGEF28, ESF1, SHQ1, LCN15, ITGA1, ATP5PF, SYNPO2, MAPRE1, PFDN6, AWAT2, HBS1L, GRWD1, DIDO1, PTPN11, SOX10, BTBD19, TLCD3A, ART5, SLC35D4, PHTF1, RAMP2, RIOK3,
SMIM29, SGF29, PHF1, SRP68, PSRC1, ATG13, AFF4, KLHL1, ACTG2, C15orf40, DOHH, SPATA6L, CRB2, DIABLO, FFAR1, INTS13, PSMG2, FBXL14, MYL5, ZWINT, USH1C, GRK7, INAFM1, RHBDL1, DNAJA4,
PCYT1A, AMDHD2, TEN1, HELLS, ATRIP, EXOC3, STRADA, PCDHA11, RARA, MINDY1, UBLCP1, XPO5, TANGO6, RABL6, MAP3K11, SP2, TMEM235, RAB5IF, SLC45A4, MRPL35, LINC02903, THSD7B, GIPC3, TBC1D22B, MTG1,
SAFB2, DHDH, COQ5, ATP2B4, SPATA32, FRZB, TFB1M, BNIP3, RNF113A, PCDHGA10, INPP5B, ZNF529, NIPA2, ZFP69, CBY1, RFK, GRIK2, PIK3C2B, TLN1, SNCG, PPIH, ACSL1, NAF1, SRM, TRHDE,
TRADD, KATNB1, PUM2, FNTA, MT1HL1, METTL17, MED13L, PLEKHD1, SF3A1, GAPDHS, ERCC3, KALRN, CUX1, CCDC85C, ATG14, PKM, SINHCAF, UQCC2, LRFN3, CYP2W1, MRPL50, FNDC4, SDR42E1, RPS21, TREML2,
PEX26, DSCR8, RFX8, AOC2, UNC50, TJP1, SLC25A22, PAFAH1B2, RHOA, GPC4, NET1, CD33, INO80D, ADORA1, B4GALNT4, THNSL2, CENPA, PIMREG, GLRA1, VAPA, DFFB, SFR1, SLC17A8, SRD5A3, UIMC1,
SNRPD3, BSG, C6orf118, TAF1A, LHX1, PCGF1, PIGF, PTK6, MOS, USB1, INCA1, NEDD4L, FMO5, NR2E1, NDUFA6, EIF1B, EXOC6B, ALG11, SLC12A3, FDXR, ANTKMT, HEY1, ZBTB44, RITA1, SHOC2,
CERK, NRF1, CHL1, NOL4L, MATN1, MED4, CLCC1, TSPAN1, TMUB2, VTA1, RBM19, SELENOH, ASB8, RBPMS, CD300LD-AS1, LRPPRC, RFC5, CHMP7, SLC26A10P, C1QTNF6, CAMKMT, CATSPERD, CEACAM6, WNK4, RBSN,
VIRMA, PPM1G, EZH2, ATP6V1E1, RPN2, SEL1L, MARCKS, ASB1, TSEN34, TRMT10A, FLII, SCGB3A2, PEX1, SOAT2, MRPS23, ECE1, ATAD3A, PLCB1, SRD5A1, RBM27, ST7L, MCTP1, LRRC9, RUFY3, COASY,
JPT2, DDX39B, NDUFAF8, OR2V2, FAXC, BRICD5, HMGCS1, NT5C3A, UCHL3, RB1CC1, AURKA, EFNA3, FAM110C, SYNCRIP, PEDS1, CNEP1R1, BCL10, DNASE1L3, SMC6, HAPLN2, HEPACAM, BLTP2, NDUFV1, AGAP2, PPIG,
THUMPD1, TSC2, PHLDB1, DISP1, SETD1A, CAMK1, C22orf31, TRIR, OR2AT4, DBNL, CMA1, MB, LINC02868, KLHL31, ST8SIA2, MSL2, C2orf42, DNASE2, RGS3, VCP, GAB1, TNFSF13, DDX11, NEMF, UTP11,
LAT, NOS3, SRP54, CABLES2, UBE2L3, IGSF23, USP15, MTX1, AEBP2, NDST2, AKT2, SPAG5, ATP2A1, ZBTB1, EMX1, CCDC9, PTDSS2, CTTNBP2, CFAP300, HSPA4, ZNF619, EIF2AK1, SREBF1, MRPL32, WASHC5,
TXNL4B, SERHL2, BHLHE40, SIRAL1, STIP1, PSMC3IP, NMD3, FOXH1, TUFM, PHYHD1, GGN, AGBL1, ARIH2OS, CINP, ARPC4, PPM1E, KLK15, BICDL1, GFOD2, KAT8, CPSF3, CHST14, ERICH3, PLEKHH2, TAP2,
NPHS1, RHBDF1, PPP1R1A, SFSWAP, TXNL4A, PTMS, TOMM40, RBM8A, FBXO34, RET, ARAP1, YTHDF2, FAM218A, UQCRC2, DTWD1, TUT1, FERMT2, BOD1L1, PDZK1IP1, TRNAU1AP, FUS, GPBAR1, MAFA, STAR, SLF1,
UQCRQ, SLC9A7, SRSF9, FAAP100, CCDC124, SCO1, COL1A1, CERS2, COG2, COG8, TEF, MTR, LRRC4C, TFRC, ODAD1, RFNG, NHEJ1, HNRNPA0, DOLPP1, CDC42SE2, NHERF1, TYMP, FAM220A, GUCA2A, ENO4,
EMP2, ACAP3, ATN1, COPA, SURF2, FGFR1, RASGRP4, GTF2H1, SLC25A43, NDE1, PCLAF, MRI1, MOV10L1, TMEM128, SAYSD1, OR4B1, ZBTB9, NDUFAB1, NFE2L1, PDZRN4, CREB3L1, LAMTOR3, RBM23, MCM7, BSX,
S100A14, EFS, MSH2, MRE11, MYO1G, B3GALT5-AS1, SERTAD3, PAQR9, YPEL4, VPS8, SEMA3D, TUBG2, ANKK1, PDC, SWT1, SEC24A, TPD52L2, FBXL18, FNBP4, UCP2, DNMT1, NTNG1, PFDN1, S100A11, ZNF469,
MEDAG, ZNF639, R3HDM4, C8orf74, FBXO44, METTL26, CCNG1, LYPD5, NAV3, SPIC, SLC12A7, FEM1B, SNTB2, CCDC27, SLC39A14, EMC4, CAMLG, TANC2, GEMIN2, DLEC1, DDX23, ENO2, PRDX1, XPOT, H2BC12,
HBZ, RASSF1, MOB4, MIA3, EIPR1, OGFOD2, NOL11, ZFTRAF1, MRPL23, SIRPB2, TMEM86B, GNL1, ZNF34, KIAA2013, NFATC2IP, NABP2, LRRC36, PMM1, RILPL1, FZD2, EAPP, ENTHD1, DBX1, MAGED1, FAM89A,
IL12RB2, CCL1, HCCS, RPLP1, NDUFB5, DESI1, EVL, TTC36, ZPR1, OR14C36, AACS, SIRT3, LBR, CDC42, GSR, TRIM10, PRELID3A, ARRDC2, ZBTB22, EIF5, PPP1R1B, NBR1, SLC6A8, FDPS, PHAX,
HAUS5, DNPH1, SPHK2, RPS15A, RTBDN, SLC7A1, DEF8, CNNM3, EIF2S3, FNDC8, CRYZ, AP1G2, NKAIN1, MPV17L, SPEN, TCF4, KRT15, BCL2L13, MCMDC2, TNPO3, TRIM14, TMEM63C, H3C2, ZNF654, CALR3,
SPCS3, REV3L, TENM2, RAB3GAP1, SMARCA5, TMEM51-AS2, SESN2, FASN, ZNF589, PADI2, ADAT1, ATP6V1B2, PHF3, RNPEPL1, LENG8, APEX1, PAGE4, PGLYRP1, SIRPA, RNF7, DISC1, GABRB1, CABP5, SLC31A2, PHGR1,
ABCC12, GJC1, PLEKHH1, TRIML2, PEX14, DLGAP2, HDAC8, SART1, PRKAA1, ATG16L1, DTNB, C12orf71, ZSCAN30, LIX1L, STK40, ENKD1, SNX6, MRM1, LINGO1, ABCG8, TRMT44, NPC1, CBY2, ERBB2, ANKH,
PTBP2, UBA5, IL12RB1, FASTKD5, TNNI3, GPS2, CLDN12, PIKFYVE, CFLAR, DIS3L2, NRP2, FANCA, RP11+AC0-542P2.1, NINJ2, ETV1, NRSN1, TUBB4B, THRAP3, ZWILCH, LDLRAP1, NFU1, TRIM4, DIMT1, NIBAN1, TM9SF3,
MPEG1, FYB1, UCP3, COP1, ADAT3, ADPRHL1, HSF5, SPCS2, LRRC23, MED29, CBX6, NUBPL, NANOS3, NF1, OGFRL1, AP2M1, ADNP2, OR2AG2, ZYX, MEST, PARP15, CD63, BRIP1, PHF6, SLC25A29,
CDK2, TUBG1, ACTL10, METTL25, RAB3GAP2, NACC1, NUDCD3, GKAP1, ZBTB12, MAGOHB, ARPC2, KLLN, GNAT1, HYOU1, GATA2, SUPT20H, LTV1, ACTRT3, CHIA, PROC, NTMT1, FLOT2, SREK1, CTC1, KDELR2,
BCAP31, RRAD, FAM222B, RND2, TAX1BP3, NUBP2, MORN3, FOSL1, MMACHC, CPNE1, LRGUK, MMGT1, IGFBP7, AGO3, ARHGEF1, CNOT1, NSMCE2, RPS27L, KHSRP, AADAT, MUC6, LIN7C, EIF2B5, MAGT1, FANCD2OS,
IPO9, EIF2AK3, GLTP, ARHGEF25, EXTL1, MCEMP1, UNCX, FLAD1, MT3, VAV3, OR2AP1, CCT5, ZBTB32, CYB5R4, BEX4, DNAJC14, PABPC4, CDH15, AFTPH, BTBD10, RRAGA, DMAC1, YDJC, ATXN2, ALG3,
ETNK1, FTO, C1QTNF1, RPL37, DENND11, NDUFA9, FRY, RPL36A, SIRT6, SCT, PPP6R3, UTP14A, NAMPT, ELL3, LRMDA, TOMM40L, NCMAP, TAOK1, SPP1, ITGA5, COMTD1, MRTO4, KDM4E, CEMP1, SNX20,
GPR6, TIMM21, ACE, A1BG, ODF2, TRPA1, KCTD5, TGOLN2, DDX50, DAAM2, NXT2, FAM209B, RETREG1, RNF123, NDUFB7, API5, CDK5, OR6N2, ZNF777, TSC22D2, KCNQ2, RAP1GAP, PTBP3, CD8B, KCMF1,
OR13J1, NDUFS4, ABHD15, STUB1, TMEM215, MTCH2, OR1D5, HBQ1, FCRLA, CAND1, NIPAL4, MCM9, PRC1, PDCD5, PRKRIP1, FUBP1, NR1I2, HELB, COX11, CDKN2D, PRG3, ZNF577, HARS2, TIAL1, GPC5,
CHRNA3, TCAF1, TEX44, CSTA, PLEKHB2, CGN, ING3, ABCC2, EBNA1BP2, KCTD8, MED19, CRIM1, ELP6, CAPS, RNASEK, PRAG1, GRM3, HOXB5, ITGA10, RGS17, SHLD2, PPP2R3C, MEF2C, MFSD6, ZEB1,
ARF3, TRIP4, EDDM3A, KCNC4, PLA2G1B, PCBP2, MSL3, CYTH1, SGPL1, HAO1, MMS19, IHO1, ALG6, IL5, ALDOC, SLC38A12, TTI1, RAB11A, KLHL2, STAP2, XPA, EIF3I, FAM219A, PRUNE2, RCOR1,
SNX25, MAPKAP1, HSD17B1, SECISBP2, WRAP53, APOL3, ACE2, PELI3, TMEM263, PPRC1, ZNF786, WDR12, ANXA7, XYLT2, GDPD1, DRICH1, SFPQ, TAS2R7, IFI35, ROS1, CDH8, NFE2, PBX1, OR6N1, FKTN,
PRSS8, TSPAN15, NLRP9, TAB3, TNFRSF10D, S100PBP, ERC2, CLEC2A, JTB, SHPRH, TARS3, JPT1, ARPC1A, CUL4A, SEPTIN3, ADCK2, ZNF428, MXD1, VWA7, ZKSCAN5, UQCC1, GBA1, DCAF12, FUOM, ADGRG1,
NCKIPSD, TMEM106A, ANKS4B, CCDC22, DISP2, BCCIP, APOBEC4, RAB11FIP3, MRPS27, LIG1, NDUFAF2, C5AR1, LIMK2, BRPF1, SLC9A8, TEX35, TMEM203, GDI1, SLFNL1, ACOXL, DLK2, TAF6L, C1QA, ADCY8, MAIP1,
GOT2, BIRC5, ABCB7, PCGF3, HRCT1, CRIP2, OR4D10, ZNF782, PDS5A, ZNF620, SLC4A9, CCDC30, UBE2Q1, LOXL3, CDK2AP2, MEX3A, DNAJB2, EHD1, NELFB, TBC1D10C, ATL2, ARHGAP39, EPHA10, CEP85L, PNKP,
RRP7A, RARS1, GPR65, TEDC2, TSLIG3C, SEMA3A, ASCL3, RIT1, PGAP1, ACSM3, SUFU, PPAN, KPRP, MRPS9, SNRPB, DLAT, TNFSF4, UBE2D2, KIF21B, INTS10, EEF1A2, STEAP3, MTFMT, SIRPD, IBA57,
CPQ, GPR161, TARBP2, SCGB1D4, DMWD, ZNF780B, VBP1, HSPA6, PHF5A, TCAP, POLH, ATG7, APOA2, CTIF, PEX11B, HIBCH, LAMB1, LINC02870, ZFP36, ZRANB2, OTOP1, MARK3, KLK11, CDCA3, SOBP,
TOR4A, CCNI, LRRC4, SPMIP4, KLHL27, ITPRID2, ORC2, SORCS1, TRIP11, UBE2E2, MYOZ1, TTLL1, COX10, MFNG, SAP30L, YEATS2, SKIC2, FCRL4, ADGRB1, FCER2, OR10X1, BTG3, GRIK3, ZIM2, GPR52,
FAM117A, SAMD1, RECQL5, WDR25, GPRC5B, PRM1, CXCL13, DPH2, SERBP1, PHF10, PCDHB13, EMC9, SOAT1, RARG, CRLF3, ALLC, ISCU, ACADS, PRAP1, CCDC93, PTGES2, PLCZ1, TAX1BP1, PNPO, CHRDL2,
P2RY2, PRSS46P, ACADVL, TRIP6, HDDC3, TENT5B, SLC11A2, KIRREL2, KIF17, IFNGR1, NICN1, TMEM256, NWD1, HTR1D, FAM162A, VGF, GRAMD1A, ACACA, SCLY, PRR23B, LINC02693, NEURL4, SPIRE2, MYG1, HADH,
CNN3, GPR141, TBK1, PLP2, H2AZ1, CLEC10A, FOXG1, FN3KRP, DTX3, ANP32B, DIRAS1, DHX40, TNS1, UBAC2, COL5A1, VWF, THSD1, TNRC6B, PRR14L, PTOV1, PDE10A, F12, SACK1C, ZNF555, CFAP126,
ACOT13, WBP2, STKLD1, DCST2, MCF2L, ANLN, ATP5MC1, CRNKL1, DDIT3, ZNF135, COA5, TSHZ3, TMEM151A, FLYWCH1, PIP5K1C, TRIM43, CD58, NSUN5, TUBD1, RCVRN, CCDC12, ARHGEF26, MANBAL, SHF, CAMTA1,
CDK18, LIN9, OR4K2, FAAH, TAPT1, TBX3, SLC25A35, NT5DC2, UBA2, CHMP1A, NUFIP2, GFM2, CHST8, ZNF683, AKR7A3, TFAP4, ANAPC13, DDX54, TMEM61, COL6A3, ZER1, SEPTIN10, CTNND1, PGS1, SPC24,
ZNF500, P2RX7, MARCHF11, BCL2L1, UBTD1, PTP4A2, RNF41, ZNF747, CFAP251, MC3R, WIPF2, OTP, PRPF18, EIF2D, SHISAL1, NUB1, ACTB, MECP2, GNPTG, NFYB, ANKRD40, MCAT, DDHD1, TSR3, OGG1,
AIF1, GP5, CTTN, RETN, PPCDC, CAPN13, CDKL4, RPS6KB2, MAP7D3, FANCC, RSAD1, LIN28A, FBXL2, LRTOMT, KIF1C, TTLL10, ZNF329, NMRK1, DRC8, DNAI3, ST7, EIF2B3, SLC25A37, TEX261, CLOCK,
GOT1L1, MACO1, MTERF3, OSTM1, CAP2, SCNM1, VASN, TRIML1, FAM221B, MAPK8IP1, HCK, ANKRD13A, MMP27, SHKBP1, LGALS3BP, ZFAND5, ACKR5, VCPKMT, VPS18, FNBP1, TMED8, STAMBPL1, CYP4F11, CPN1, CLEC19A,
WTIP, TAGLN2, PSMC5, CLLU1, OAT, CNP, RGS7, BCAS2, MTA1, NOM1, PCSK1, CDC50A, CDADC1, GP1BB, POLK, RAC2, VDAC2, GAD2, CASC3, DHRS11, ZNFX1, IRGC, SMPX, TSLIG1, MUTYH,
PPP1R15B, NPHP4, LY6G6F, FBH1, LRTM1, PTAR1, HSDL2, SKAP2, CRTAP, DHX35, GMNN, SERPINI1, PKD1L1-AS1, SPAG17, MRPL27, MRPL14, RGS6, DBN1, SYMPK, TSPAN19, CHM, ZSWIM6, MMP7, CDC16, NT5C1A,
AMH, CD247, GAL3ST4, KRT24, LRRC3B, TOMM22, ZDHHC2, GLYAT, SETD3, ACOX3, FAM76B, EPPK1, GALNS, C16orf86, ZBED4, PPP1CA, KLHDC4, ALDH2, STK25, SLC38A10, BANP, IL38, IFIH1, TAF3, CDK13,
DCAF16, DHX16, STK39, STAM, SSH3, KLHDC8A, OR4D9, FSIP1, RGP1, LARGE1, NFKBIB, RNASE6, ADH5, PDE2A, ZGRF1, AMFR, NFRKB, RCN1, AREL1, PIGV, CREG1, KEAP1, BRIX1, TRIM37, AMER3,
OLFM4, VRK1, OR1L8, SLC17A4, MRPL52, FZD8, RELB, CSAD, DOK2, BAP1, NRROS, CLVS2, SOX8, PPP1R10, WFDC10A, SLC36A2, NR2C2AP, KDR, QRICH1, GPR12, USF3, CHCHD1, ATP10A, CHD6, MYOF,
EPN1, PLEKHG2, MAMSTR, GINS4, IGFALS, INPP4A, TRPM3, RASD2, PRRC2C, ACADM, HES1, CLDN9, TSC1, NTAN1, MVB12B, CFAP58, PI4KB, ZNF341, ITGAE, DSN1, CREG2, SLC5A10, COG4, WWC3, PTK2B,
TSSC4, C1orf105, MDP1, RXRA, CLYBL, ANAPC5, CLDN18, PRR14, KCTD6, PIEZO1, PRPF39, SCARF1, LRRC71, TEX264, ANK2, PRSS54, CAMSAP1, NPR2, SGK1, GADD45G, STK38, TMEM131, TGFBI, CCDC110, TPST2,
CFAP91, APTX, POSTN, CGGBP1, SLC38A7, EXOC5, CAPSL, C5orf24, PIGB, PPWD1, GP2, ARHGEF4, KIF14, ACTL7A, NEUROD1, MTERF4, RNF126, C19orf25, C17orf58, TBPL2, CEACAM19, WDR48, GPR21, TET3, SH2D3C,
MRPL36, PDYN, IKBKG, SCD5, POLG, USH1G, UTP18, LIMD2, VPS13B, RABGEF1, VANGL2, SETDB1, SPEG, ANGEL1, CCDC28B, IL18R1, TTI2, GPCPD1, PAOX, MOCOS, AJAP1, GZMH, TIMM17B, ANAPC7, CUEDC2
